Organism: Homo sapiens
Source: Enrichr library LINCS L1000 Chem Pert
Set type: genes differentially expressed after treatment with a drug or compound
Resource: https://clue.io/

Up-regulated or higher (96):
- ADIRF (adipogenesis regulatory factor)
- AKAP17A (A-kinase anchoring protein 17A)
- ANKRD10 (ankyrin repeat domain 10)
- ANKRD12 (ankyrin repeat domain 12)
- ARHGEF2 (Rho/Rac guanine nucleotide exchange factor 2)
- ARID4B (AT-rich interaction domain 4B)
- ATF3 (activating transcription factor 3)
- BTG2 (BTG anti-proliferation factor 2)
- CAMP (cathelicidin antimicrobial peptide)
- CBLB (Cbl proto-oncogene B)
- CCN5 (cellular communication network factor 5)
- CCNL1 (cyclin L1)
- CCNL2 (cyclin L2)
- CD44 (CD44 molecule (IN blood group))
- CDKN1A (cyclin dependent kinase inhibitor 1A)
- CHD9 (chromodomain helicase DNA binding protein 9)
- CHI3L1 (chitinase 3 like 1)
- CLC (Charcot-Leyden crystal galectin)
- COL3A1 (collagen type III alpha 1 chain)
- CREB1 (cAMP responsive element binding protein 1)
- CTSK (cathepsin K)
- CXCL12 (C-X-C motif chemokine ligand 12)
- DCN (decorin)
- DDIT3 (DNA damage inducible transcript 3)
- DMTF1 (cyclin D binding myb like transcription factor 1)
- DUSP6 (dual specificity phosphatase 6)
- EFS (embryonal Fyn-associated substrate)
- EGR3 (early growth response 3)
- FAM13A (family with sequence similarity 13 member A)
- FGFR1 (fibroblast growth factor receptor 1)
- FOSB (FosB proto-oncogene, AP-1 transcription factor subunit)
- GAS1 (growth arrest specific 1)
- GCC2 (GRIP and coiled-coil domain containing 2)
- GLA (galactosidase alpha)
- GOLGA8A (golgin A8 family member A)
- GUSB (glucuronidase beta)
- GUSBP3 (GUSB pseudogene 3)
- H1-0 (H1.0 linker histone)
- HES1 (hes family bHLH transcription factor 1)
- HMOX1 (heme oxygenase 1)
- HNRNPD (heterogeneous nuclear ribonucleoprotein D)
- HNRNPDL (heterogeneous nuclear ribonucleoprotein D like)
- IER3 (immediate early response 3)
- ITM2A (integral membrane protein 2A)
- JAG1 (jagged canonical Notch ligand 1)
- JMJD1C (jumonji domain containing 1C)
- JUN (Jun proto-oncogene, AP-1 transcription factor subunit)
- KDM3A (lysine demethylase 3A)
- KHDC4 (KH domain containing 4, pre-mRNA splicing factor)
- KLF10 (KLF transcription factor 10)
- KLF4 (KLF transcription factor 4)
- KLF6 (KLF transcription factor 6)
- KLHL21 (kelch like family member 21)
- LOC100499177
- LYPD1 (LY6/PLAUR domain containing 1)
- MAFF (MAF bZIP transcription factor F)
- MIR22HG (MIR22 host gene)
- MYC (MYC proto-oncogene, bHLH transcription factor)
- N4BP2L2 (NEDD4 binding protein 2 like 2)
- NFIL3 (nuclear factor, interleukin 3 regulated)
- NOTCH2NLA (notch 2 N-terminal like A)
- NR4A2 (nuclear receptor subfamily 4 group A member 2)
- PAN2 (poly(A) specific ribonuclease subunit PAN2)
- PAXBP1 (PAX3 and PAX7 binding protein 1)
- PDE4DIP (phosphodiesterase 4D interacting protein)
- PDGFA (platelet derived growth factor subunit A)
- PFKP (phosphofructokinase, platelet)
- PILRB (paired immunoglobin like type 2 receptor beta)
- PPP1R15A (protein phosphatase 1 regulatory subunit 15A)
- PRG2 (proteoglycan 2, pro eosinophil major basic protein)
- PSD3 (pleckstrin and Sec7 domain containing 3)
- PTGS2 (prostaglandin-endoperoxide synthase 2)
- RBM5 (RNA binding motif protein 5)
- RPL17 (ribosomal protein L17)
- RSRP1 (arginine and serine rich protein 1)
- SAT1 (spermidine/spermine N1-acetyltransferase 1)
- SIRT1 (sirtuin 1)
- SLC1A1 (solute carrier family 1 member 1)
- SLC20A1 (solute carrier family 20 member 1)
- SLC38A2 (solute carrier family 38 member 2)
- SLC5A3 (solute carrier family 5 member 3)
- SMAD4 (SMAD family member 4)
- SOX4 (SRY-box transcription factor 4)
- SPATA20 (spermatogenesis associated 20)
- SPRY2 (sprouty RTK signaling antagonist 2)
- SRSF7 (serine and arginine rich splicing factor 7)
- STX1A (syntaxin 1A)
- SULT1C2 (sulfotransferase family 1C member 2)
- TIA1 (TIA1 cytotoxic granule associated RNA binding protein)
- TRA2A (transformer 2 alpha homolog)
- TRIB1 (tribbles pseudokinase 1)
- TSC22D3 (TSC22 domain family member 3)
- ZC3H12A (zinc finger CCCH-type containing 12A)
- ZNF451 (zinc finger protein 451)
- ZNF586 (zinc finger protein 586)
- ZW10 (zw10 kinetochore protein)

Down-regulated or lower (66):
WSB2 CAMK2N1 KRT6A ITGA4 C3 CCL2 CP SLC6A14 ALDH1A1 BAG2 HSPA2 SERPINA1 PLEKHB1 LEF1 RRS1 SKP2 IL1R2 EFEMP1 HHEX PIR NEDD9 DHCR24 FOLR1 TNFRSF11B HSPA1A
NR2F2 DDIT4 LAPTM4B PIK3R1 SLC24A3 RTN1 PLAC8 MPZL2 ADH1B GATA3 KAZN FGG CX3CR1 TPD52L1 WWC1 KCNJ16 IFIT1 KIF5C F3 YWHAB CYP2B7P HOXA10 PDE8B PCP4 RCAN1
IL32 SFRP1 THBS1 OAT IGFBP5 HSPA8 EDN1 PI3 TNFSF10 IFITM2 CAV2 CDC25A FGFR2 ASS1 PTGDS PFN2

Gene list: LJP006 HS578T 3H-GSK-2126458-10
